Cortex RNA M44 Module (Floralwhite) PMID26900923
Homo sapiens, Enrichr library HDSigDB Human 2021

Study: PMID:26900923
Set type: gene signatures collected for Huntington's disease research
Resource: https://www.hdinhd.org/

Genes (118):
- ADAM17 (ADAM metallopeptidase domain 17)
- AKAP12 (A-kinase anchoring protein 12)
- AKAP8 (A-kinase anchoring protein 8)
- ALMS1 (ALMS1 centrosome and basal body associated protein)
- AMOTL1 (angiomotin like 1)
- ARID1A (AT-rich interaction domain 1A)
- ATP6V0A2 (ATPase H+ transporting V0 subunit a2)
- ATP8B2 (ATPase phospholipid transporting 8B2)
- BAZ2A (bromodomain adjacent to zinc finger domain 2A)
- BEND4 (BEN domain containing 4)
- BMP2K (BMP2 inducible kinase)
- BRWD3 (bromodomain and WD repeat domain containing 3)
- CCDC167 (coiled-coil domain containing 167)
- CCNT1 (cyclin T1)
- CDK12 (cyclin dependent kinase 12)
- CDR1 (cerebellar degeneration related 1)
- CEP192 (centrosomal protein 192)
- CEP97 (centrosomal protein 97)
- CHRM2 (cholinergic receptor muscarinic 2)
- CTTNBP2 (cortactin binding protein 2)
- DAG1 (dystroglycan 1)
- DCP1A (decapping mRNA 1A)
- DENND5A (DENN domain containing 5A)
- DNMT3A (DNA methyltransferase 3 alpha)
- DOCK5 (dedicator of cytokinesis 5)
- DTNA (dystrobrevin alpha)
- DYRK2 (dual specificity tyrosine phosphorylation regulated kinase 2)
- EGFR (epidermal growth factor receptor)
- ELK4 (ETS transcription factor ELK4)
- ENAH (ENAH actin regulator)
- EPS15L1 (epidermal growth factor receptor pathway substrate 15 like 1)
- ERBB3 (erb-b2 receptor tyrosine kinase 3)
- ERN1 (endoplasmic reticulum to nucleus signaling 1)
- FNDC3B (fibronectin type III domain containing 3B)
- FOXN3 (forkhead box N3)
- FRAS1 (Fraser extracellular matrix complex subunit 1)
- FUBP1 (far upstream element binding protein 1)
- GARRE1 (granule associated Rac and RHOG effector 1)
- GIT2 (GIT ArfGAP 2)
- GRAMD2A (GRAM domain containing 2A)
- HEATR5A (HEAT repeat containing 5A)
- HEG1 (heart development protein with EGF like domains 1)
- HINFP (histone H4 transcription factor)
- HOMER2 (homer scaffold protein 2)
- IL6ST (interleukin 6 cytokine family signal transducer)
- INO80 (INO80 complex ATPase subunit)
- IQGAP1 (IQ motif containing GTPase activating protein 1)
- ITGA1 (integrin subunit alpha 1)
- ITGA6 (integrin subunit alpha 6)
- ITIH5 (inter-alpha-trypsin inhibitor heavy chain 5)
- KIAA1958 (KIAA1958)
- KIF21B (kinesin family member 21B)
- KIRREL1 (kirre like nephrin family adhesion molecule 1)
- LAMC1 (laminin subunit gamma 1)
- LATS1 (large tumor suppressor kinase 1)
- LIG3 (DNA ligase 3)
- LRP6 (LDL receptor related protein 6)
- LSS (lanosterol synthase)
- MAP3K3 (mitogen-activated protein kinase kinase kinase 3)
- MARF1 (meiosis regulator and mRNA stability factor 1)
- MBD1 (methyl-CpG binding domain protein 1)
- MBD4 (methyl-CpG binding domain 4, DNA glycosylase)
- MED1 (mediator complex subunit 1)
- MORC2 (MORC family CW-type zinc finger 2)
- MTR (5-methyltetrahydrofolate-homocysteine methyltransferase)
- MYO5C (myosin VC)
- N4BP2 (NEDD4 binding protein 2)
- NBEAL1 (neurobeachin like 1)
- NFATC1 (nuclear factor of activated T cells 1)
- NUP160 (nucleoporin 160)
- NUP98 (nucleoporin 98 and 96 precursor)
- NVL (nuclear VCP like)
- PALM2AKAP2 (PALM2 and AKAP2 fusion)
- PASK (PAS domain containing serine/threonine kinase)
- PCSK7 (proprotein convertase subtilisin/kexin type 7)
- PEX1 (peroxisomal biogenesis factor 1)
- PHIP (PHIP subunit of CUL4-Ring ligase complex)
- PKD1 (polycystin 1, transient receptor potential channel interacting)
- POGK (pogo transposable element derived with KRAB domain)
- POGZ (pogo transposable element derived with ZNF domain)
- POT1 (protection of telomeres 1)
- PPARGC1B (PPARG coactivator 1 beta)
- PPFIA1 (PPFI scaffold protein A1)
- PRKX (protein kinase cAMP-dependent X-linked catalytic subunit)
- PRKY (protein kinase Y-linked (pseudogene))
- PTCH1 (patched 1)
- PTPRZ1 (protein tyrosine phosphatase receptor type Z1)
- REEP3 (receptor accessory protein 3)
- REL (REL proto-oncogene, NF-kB subunit)
- RGS5 (regulator of G protein signaling 5)
- SCYL2 (SCY1 like pseudokinase 2)
- SEC16A (SEC16 homolog A, endoplasmic reticulum export factor)
- SEC24A (SEC24 homolog A, COPII component)
- SH3GLB1 (SH3 domain containing GRB2 like, endophilin B1)
- SH3PXD2A (SH3 and PX domains 2A)
- SIKE1 (suppressor of IKBKE 1)
- SKP2 (S-phase kinase associated protein 2)
- SLC30A7 (solute carrier family 30 member 7)
- SLC7A2 (solute carrier family 7 member 2)
- STK10 (serine/threonine kinase 10)
- STRBP (spermatid perinuclear RNA binding protein)
- TBC1D20 (TBC1 domain family member 20)
- TET2 (tet methylcytosine dioxygenase 2)
- TEX50 (testis expressed 50)
- THRAP3 (thyroid hormone receptor associated protein 3)
- TMEM253 (transmembrane protein 253)
- TRAF6 (TNF receptor associated factor 6)
- TSTD2 (thiosulfate sulfurtransferase like domain containing 2)
- TTLL4 (tubulin tyrosine ligase like 4)
- TTLL5 (tubulin tyrosine ligase like 5)
- USP6NL (USP6 N-terminal like)
- WDFY2 (WD repeat and FYVE domain containing 2)
- WDFY4 (WDFY family member 4)
- XKR7 (XK related 7)
- ZNF142 (zinc finger protein 142)
- ZNF287 (zinc finger protein 287)
- ZNHIT6 (zinc finger HIT-type containing 6)
- ZSCAN20 (zinc finger and SCAN domain containing 20)
